# Plasma Membrane Protein Composition PMID16615899

Organism: Mus musculus
Source: Enrichr library HDSigDB Mouse 2021
Set type: gene signatures collected for Huntington's disease research
Resource: https://www.hdinhd.org/

Genes (195):
Abca6, Abce1, Abcf1, Acaca, Acacb, Acat2, Acly, Acox2, Acsl1, Acsl5, Acss2, Actr2, Agl, Ak4, Alb, Ap2a1, Ap2a2, Ap2b1, Ap2s1, Ap3b1, Apoa1, Apoa4, Apoe, Arcn1, Arf1,
Arf4, Arpc3, Asgr1, Asl, Atp6v1a, Bbox1, Bzw1, C4b, Cand1, Capza1, Capza2, Cct2, Cct3, Cct4, Cct5, Cct6a, Cct8, Cdv3, Clec4f, Cltb, Cltc, Clu, Comt, Copa, Copb1,
Copb2, Cope, Copg1, Copg2, Coq8a, Cps1, Cryz, Cth, Cyp1a2, Dera, Dnm2, Dnm3, Eef1a1, Eef1a2, Eif2s2, Eif3g, Eif4a1, Eif4b, Eif4e, Eif4g1, Eif4g3, Eif4h, Eno1b, Eno3, Eppk1,
Fah, Gak, Glyctk, Gm5414, Gmppb, Gnao1, Golph3, Gpd1l, Gstm5, Gstm7, Gstt1, Hagh, Hnrnpa2b1, Hnrnpab, Hnrnpc, Hnrnpd, Hnrnpf, Hnrnph1, Hnrnpu, Hsd17b11, Hsd17b13, Hsd17b6, Hsd17b7, Hspa1a, Hspa1l,
Ifitm2, Igf2r, Itm2b, Iyd, Kras, Krt18, Krt19, Krt5, Krt73, Krt75, Krt76, Krt78, Krt8, Lasp1, Ldha, Metap1, Mif, Mthfd1, Naa15, Naa50, Nit1, Nucleolin, Ola1, Paics, Papss2,
Pklr, Prpsap1, Ptbp1, Purb, Pygb, Pygl, Rab10, Rab11b, Rab14, Rab15, Rab18, Rab1a, Rab35, Rab4a, Rab4b, Rab8a, Ran, Rap1a, Rhoa, Rpl14, Rpl17, Rpl27a, Rpl31, Rpl34, Rpl36al,
Rpl7, Rpl8, Rpl9, Rps10, Rps11, Rps14, Rps2, Rps21, Rps23, Rps25, Rps8, Rps9, Sds, Sec13, Sec31a, Sepsecs, Septin11, Slc27a2, Snx1, Snx2, Snx5, Snx9, Stbd1, Strap, Stx16,
Surf4, Tdo2, Tkt, Tln1, Tln2, Tm7sf2, Tpm1, Ttc39c, Ttpa, Ugp2, Upf1, Uso1, Vamp8, Vat1, Vim, Vps26a, Vps35, Wdr1, Xylb, Ybx1

Study: PMID:16615899
